A549 ROXADUSTAT 100NM 24H
Homo sapiens, Enrichr library Sciplex Drug Perturbation Signatures 2025

Set type: genes differentially expressed after treatment with a drug or compound
Resource: https://jaspar.elixir.no/

Up-regulated or higher (500):
MRPL24, HSP90AA1, POLR1A, RAB10, COX4I1, PIR, SLC3A2, ZNF43, PLEKHA5, LAMB1, BAZ2A, DUSP5, STK38, DIS3, IDE, TSLIG1, DIAPH1, ELOF1, ACACA, TMEM164, HACD1, PCM1, CHD8, CLU, MYLK,
DLG1, ARID1A, MAPKAPK5, PDE3A, PA2G4, CREBBP, DLGAP5, CEMIP2, ETF1, UBE2K, STIL, HUWE1, GIGYF2, FOXK2, TRIP12, AKR1C3, VEZT, SERPINA2, FASN, MAP2K1, HSP90B1, NRDC, APPBP2, CCT3, FBH1,
GALM, C1GALT1, MAP4K3, ANKS1B, TCF7L2, IGF1R, CRIM1, KTN1, MGST1, NUCB1, NECTIN2, ENOSF1, ZBTB38, IMPDH1, TTC19, GPATCH2, KDM2A, CDC42BPB, YIPF5, TVP23B, KMT2C, LMF2, DMWD, BOP1, XRCC5,
POLA1, ZC3H4, CPLX2, GIPC1, TLE1, SLC12A2, TULP3, ATP6V1D, SLC30A9, ASAP1, WNT7B, KIAA0319L, RPLP2, PTRH2, EMC10, BLTP3B, GTF2H3, IQGAP1, CYFIP1, UQCRH, CLOCK, BRCA1, SUPT16H, SSRP1, MFHAS1,
TYW1B, SYNE2, ZC3HAV1, SNRPA, EXOC4, MPRIP, LAMTOR4, SCARB1, COX6C, MYO9B, SMOX, PRKAR1A, CUX1, AMBRA1, PDIA4, SLC39A9, CDC42, EFTUD2, ANXA4, PCSK6, TNPO3, ZFHX3, BNIP2, FAM168B, ZNRF3,
NAP1L1, LEMD3, BRD10, MARK3, STXBP4, PRKDC, NFE2L1, MCM10, CHD7, CAVIN1, STK24, ALG8, EIF5AL1, PTMS, FOSL1, LDLR, TMBIM1, ACSL3, PLEKHA6, ANAPC11, TNKS, CSTPP1, ATP5F1B, NONO, SLC44A1,
GPR39, FTL, ARHGEF12, CAMKMT, TBC1D9, NCKAP1, GTF3A, RPL30, TBC1D5, STOX2, TMBIM6, FANCA, PUS7, PDE7A, USP15, BAZ1A, ATG2B, SWAP70, MARK2, CCDC88A, PHPT1, NT5DC1, EPC1, LCOR, GCLC,
NETO2, BLM, RPLP1, MAP2K4, MPG, EVL, ARHGDIA, ESR1, URB1, SSR1, PDCD11, NUP62, ANXA2, EMC1, FZD9, SLC25A5, CD226, MOSMO, USP47, ANKRD11, WDR72, PBX1, PPP1R13B, MEIS2, PLXNB2,
SLC25A3, PRTG, ANAPC16, ZFR, PBK, CEP128, MED21, EP400, SUPT5H, MED13, RABGAP1L, LRP1B, H3-3B, PYGB, ADAR, KRT86, SNU13, RBM10, THADA, NAA25, PBX3, RPN2, SYT1, MAF1, RPL29,
SP100, RC3H1, RTN3, RAPGEF1, CATSPERB, APBA2, CRTC2, HERC1, LAPTM4B, VCP, YWHAZ, MYCBP2, ZNF609, CCT5, BICD1, RBM28, LRP12, PACSIN2, SAMD4B, DHDDS, MUSK, ZSWIM6, GPAT3, SMC3, HSBP1,
ENAH, IKBIP, KRT81, TLK2, ZNFX1, TIMM50, KIAA1958, UBL4A, FBXL20, ATAD5, MBTPS1, CD81, GALNT10, PHACTR4, IGF2BP1, BMPR2, SLC25A43, FANCC, FCHO2, ELOVL5, DNM1, SNRPD2, PTPRF, TTLL10, GREB1,
IGF2BP3, ZFP36L2, EXT2, LPCAT3, MB21D2, KRT8, KIF3B, RPLP0, KDM5A, DIP2C, FBXO11, INVS, CALM2, IER5L, GPX2, ATP2B1, GSK3B, MKLN1, NIPSNAP2, CAPRIN1, MORC2, SNRPD3, NOP56, ZFAND3, SFTPA2,
MPZL1, RSPO3, ATE1, GPD2, MRPL36, NIN, RASAL2, NDUFS1, STRN3, HIBADH, GFRA1, MTUS1, SLC35F5, CENPF, WDR82, JMJD1C, ANKFY1, KCTD15, RAD51B, SVIL, KPNA6, ESCO1, KLHL29, RBM19, PPCDC,
TANGO6, VPS29, DHRS3, CRK, CADM2, NFIA, CNTNAP3, ESYT1, PDIA6, FDPS, TM9SF4, FAM193A, FTO, ARHGAP21, SRRM1, BUB1, NPEPPS, SMCHD1, SPOP, SPATS2, CORO1C, CRLF3, CHCHD3, KDM3B, BTBD2,
HSPB1, TMSB10, LBR, AKAP8L, SMC4, WIPF1, MEGF9, DDX3X, CTPS2, DCBLD2, TMEM97, LMBR1, UBE2D2, XPO1, E2F3, MPP3, TUBD1, SLC7A5, MANBAL, ERBIN, MON1B, EPHX1, NACC2, TTC39B, RBL1,
NFATC3, CYB5R4, AKR1C2, TUBA1B, LCLAT1, ARFGEF2, PLEC, PTPRK, BCL2L1, CHN1, SCGB1D1, NACA, SYT17, LOC112694756, SEPTIN7, SLC2A1, POLR2A, ANKRD17, PRAG1, SLC4A2, ATP2A2, DNAJC5, ST3GAL1, CCDC6, BRD4,
NAA15, RTN4, MYO19, CCT7, EPB41, ASXL1, HOMER2, FGG, CRADD, SBNO1, PHLPP1, RDX, OS9, XRCC6, JAK1, TFCP2, MGME1, GAPDH, RPL19, PLAAT3, ADNP, VTI1A, KDELR1, CISD1, PDSS1,
ZNF804B, PLCD3, ALKBH5, GJD3, EPDR1, SMYD3, ALDH3A1, ADAM10, TRIM37, AUP1, PCDHB11, UBE2G1, SEMA3C, ATRX, STAU1, B4GALT5, SLC1A5, TALDO1, FAT1, DNM2, YWHAG, FADS2, PAPOLA, INTS12, CCDC14,
SRGAP2, RABAC1, PRKAG2, GSE1, PHKB, RPS10, RPL31, STX8, TBK1, TNRC6A, WSB1, XPO4, DHX15, GNPDA1, TUFM, MAST4, PLEKHB2, MYO10, OGDH, RNF10, ABHD3, PHF14, COBL, ESF1, PRPF40A,
RPS5, NTMT1, QKI, ENO1, SLC29A1, WDR62, WAC, TGFB1, RPL27, UBR2, CDC27, SCD, CLPTM1, DGKG, IQCB1, SUCO, ZFC3H1, DENND5B, GSR, MPHOSPH9, FUS, MYADM, CALR, TTC1, GPBP1

Down-regulated or lower (500):
PRR14L, DLG5, RPS16, LACTB2, PTPN12, NEMF, SESTD1, RPL12, CFAP36, PABPC1, RPS14, EML2, MARCKS, FAM107B, ROBO1, CLIP4, MAP3K11, NUMB, STRBP, RPH3AL, NFATC2IP, USP36, CD46, SHLD1, FOXP1,
INTS10, SCFD1, DMXL1, ATRN, RFX7, BICC1, ZCCHC10, LMCD1, ABTB3, LUC7L, RAB3GAP2, PRKD3, NEDD4, RMND5A, PEBP1, NBEA, ANKIB1, UBAP1, WWP1, PARP4, COL4A3, EIF4A1, PDS5A, AGAP1, TRIM16,
YY1, STXBP5, GPHN, CD44, MACF1, RPAP2, LPGAT1, FBXW11, RILPL1, PLA2G4A, APP, ARHGAP29, ELL2, PRPF38B, ARHGEF3, EDN1, GNG12, CPLANE1, NTRK3, GCNT2, EXOC6B, CEP95, ATP13A3, VASP, TMEM117,
NCOA6, SOS1, UBE3C, CNTN1, COMMD1, NR5A2, MISP, PRKAA1, PAFAH1B1, PKP4, RTTN, CYP24A1, ATP9A, GRAMD1A, ANO10, ITGA6, AK4, SLC35B4, NCOA1, ECPAS, LDHB, DIAPH3, DDX46, FMNL2, TUBGCP5,
PLD5, TRIM28, TCF12, LPIN2, GRK5, SLTM, PRKCA, SRBD1, PGM2L1, TRIO, VAPA, TCP11L1, CCNI, PDE8A, FAU, MYO1E, CEP112, BRWD3, IL15, ZNF518A, NRP1, PARD3B, PAPSS2, TAF2, VMP1,
ARRB1, UTY, WASL, MORF4L1, RPL13A, RHEB, ECE1, OGG1, RPL18, CDC42SE2, ZMYM2, EPS8, AFF1, ADAM17, FPGS, TFG, MYH10, PLEKHH2, TECPR2, IGBP1, SH3D19, PALLD, CSNK1A1, RSF1, SLC38A2,
CCDC80, WDR76, FNBP1, RPL32, JADE1, HNRNPLL, NSD1, MLLT10, IGF2BP2, CD55, PPP1CB, AGTPBP1, SYMPK, THSD7A, PTMA, STIM1, TTC28, ATP5MC1, MCM8, CBX5, TTL, OPHN1, CPT1A, SEC63, BPTF,
SERPINE1, TMOD3, GNAQ, VGLL4, NFE2L2, NUFIP2, TGOLN2, UCK2, NUCKS1, INTS6, RNF216, ACTN4, RPS11, TMEM131, SND1, CAPNS1, DNAH14, RPSA, KIAA0586, SIK3, SLC23A1, MAN1A2, FANCI, COMMD10, ANK3,
SEC13, RPS20, AKAP9, PPP6R3, LARP1, NSMCE2, NTN4, DIP2B, DLGAP4, HDAC8, RALGAPA1, HGD, PON2, ARID1B, ST3GAL5, DENND4C, INTS8, CTNNB1, TGFBR3, BICDL1, FBXO22, KIAA1671, EEF2, CDK19, UBN2,
RPL7, ZNF638, RBMS2, CUL3, FAM20B, POM121C, KSR1, PUM2, NBAS, SMG6, YIPF4, RHPN2, C1QBP, PCDH9, RALGPS2, STAT3, MRTFA, PPP2R5A, RAB1A, KHDC4, FAM168A, RPS7, BBX, PTPN4, PRSS23,
PPP1R21, CSPP1, HNRNPC, POC5, SSH2, ALDH1A1, MAML3, AOPEP, CFH, MAP1B, ALDH3B1, MGLL, KLF12, REL, P3H4, P4HA3, MAP3K21, MICU1, GOLM2, RAP1GDS1, EIF4G3, SPAST, CACNA1D, RAPH1, FTH1,
CALM1, TNPO1, LUC7L3, ERC2, ADGRV1, ARHGEF2, FN1, RACK1, FHIT, MCU, AGFG1, ST8SIA4, EZR, ANKH, METTL6, PNN, IPO7, SMURF2, ZNF644, LRBA, ABCC2, HSPD1, RHOBTB1, CSNK1D, TFPI,
LRP6, ZNF655, SRPK2, SH3PXD2A, YAP1, CCNT1, ZHX2, PDE4D, COG5, CPEB2, TXN2, RORA, LSM14A, GOLPH3L, GGNBP2, FLNB, CCSER2, SKIL, SPTBN1, BMPR1B, ABCC4, ELMO1, HIP1, RHOBTB3, DAND5,
CNKSR2, S100A6, AGO2, KCMF1, BRD3, UHMK1, FNBP4, THOC2, AKR1B10, IWS1, DYNC1H1, VPS13B, BAZ2B, PHACTR2, PRPF8, CLINT1, SLC35F3, ARHGAP5, IGFBP4, DIAPH2, PROCR, ASPH, MKI67, HDLBP, PRKCSH,
ARFGEF1, CP, METTL8, FNDC3B, SMIM14, ST6GAL2, SLC22A3, RBFOX3, SLC25A12, EHBP1, MTCL1, RPS4X, SMURF1, NCOR1, TIMP1, SYBU, DAPK1, ARHGEF28, PCCA, UBE2H, ZBTB20, CANX, MYO6, AGPS, SRFBP1,
MIS18BP1, NEO1, ARHGAP18, TBL1X, VCAN, DOCK5, RHOA, DEK, MAP4K4, TACC2, NEDD9, STAM2, UQCC1, SRRM2, SERINC5, DST, KYNU, GPCPD1, PSMD12, FAF2, GDF15, RPL28, ZMYM4, PDIA3, ANO5,
ZFYVE9, DNMT3A, UGDH, AKAP13, KCNT2, CAV1, BAIAP2L1, TAPT1, WWOX, COP1, U2SURP, SPATS2L, ERCC3, MLXIP, LPP, EMP1, ZZEF1, RPS6KC1, LIMS1, VPS13A, MAVS, HNRNPH1, NUBPL, AKAP12, EIF3A,
RERE, ASAP2, MON2, PTK2, PHF3, FLVCR1, ITFG1, SFMBT2, TXNRD1, DERA, ABR, PTP4A2, MAST2, SMAD3, MAP4, ARHGAP12, PTBP3, CDC42BPA, TPM4, BLTP2, CLIP2, ABCC3, TBC1D22A, AP2A2, CBFA2T2,
ZNF280D, PPP4R2, ATL2, PLCB1, KRTAP11-1, KANK1, NDUFAF6, EEF2K, PARP1, USP34, HERC4, GLIS3, TPM1, GSTP1, ZKSCAN1, PTGR1, TM4SF4, SLC27A2, NRCAM, PRDX1, CBL, MDM2, SLC7A11, CNTNAP3B, DSCAML1,
PMEPA1, MORC4, PCNX1, DUSP4, EIF3E, PPA2, ERGIC1, GOSR1, QSER1, ZNF33A, CEP170, PPP6R2, SLC25A21, ATP8B1, CS, OLA1, TOP2A, RPL11, AP1S3, ZNF652, NCOA2, SCFD2, CHPT1, SPIDR, FUT8
